Organism: Homo sapiens
Source: Harmonizome dataset Carcinogenome Chemical Perturbation Carcinogenicity Signatures
Set type: small molecule perturbation
Association: gene-small molecule perturbation associations by differential expression of gene following small molecule perturbation
Measurement: gene expression by L1000 assay

Increased expression (9):
ADGRE5, WFS1, EIF1AY, AGR2, KDM5D, MNAT1, DDX3Y, RPS6KA1, PSMD10

Decreased expression (9):
CD58, LYPLA1, SMC1A, LYPLA1-TCEA1, KDM3A, KDM5C, UBA1, IGSF3, SDC1

Gene set: CRCGN017_MCF10A.TP53.M_24H:B22
4-aminodiphenyl 98.46 um perturbation at 24 h in MCF10A.TP53.M (Carcinogenome)
